CPC014 A549 6H-BRD-A60245366-10.0
Homo sapiens, Enrichr library LINCS L1000 Chem Pert

Set type: genes differentially expressed after treatment with a drug or compound
Resource: https://clue.io/

Up-regulated or higher (55):
RAD50, IMPG1, TMT1A, NR3C1, CHML, CCND2, DPT, CDC14B, PGRMC1, NR0B1, TAF4, SLC1A4, KIR3DL1, G3BP2, APMAP, ARHGAP19, CMAS, NPHS1, EXT1, PRKG1, ALPG, DDB2, SLC26A1, HSPB6, ZBTB24,
IFNAR1, HNRNPA3, ITGA2B, KCNJ12, FBXO24, HSPG2, GUF1, WFDC8, ARHGAP26, DPP4, CCNC, CARMIL1, PREPL, PAX4, NR0B2, NRP1, IL17RC, IFT81, ITCH, C6orf62, ARHGAP22, BCKDHB, ING1, EID1, CLTA,
INF2, LAMB4, LGALS8, CBLL1, ITGB4

Down-regulated or lower (71):
AGK, ARHGAP25, ARHGAP32, ARHGAP33, AURKA, BHLHE40, C5, CALM1, CASP3, CDKN1C, CEP83, CHIC2, CLEC7A, CROCC, CSGALNACT2, DDR2, DENR, DHRS2, DVL2, DYNLT3, EDNRB, EHD1, EIF1AX, EIF5A, ERAP1,
FAM120A, FAM131B, FFAR2, FOXF1, FSHB, GDI2, GPRASP3, HBB, HEMK1, HFE, HSPH1, IGHM, JADE2, JPT2, MELK, METRN, NPBWR2, NRAS, PHGDH, PLP1, PLSCR2, PLXDC1, PLXNA1, PODXL, POLR1HASP,
POU5F1P4, PSMA7, RNASEH2A, RPL18, SIKE1, SLC29A1, SLC38A6, SPINK2, SRC, SSTR3, TP53BP1, TSPAN6, ZNF586, ZNF839, ZNF84, ZNF93, ZNHIT1, ZNRF4, ZP2, ZPBP, ZRSR2
